Organism: Homo sapiens
Source: Enrichr library Diabetes Perturbations GEO 2022
Set type: genes differentially expressed in disease samples or models against controls
Resource: https://appyters.maayanlab.cloud/#/Gene_Expression_T2D_Signatures

Up-regulated or higher (133):
ACTG2, AMY2A, ASB2, ASCL2, ASPG, BBOX1, BLNK, C1QTNF3, CALCR, CAPN9, CASQ2, CCL21, CCL24, CCL3, CCL3L1, CCL3L3, CCL4L2, CCL7, CCL8, CCR5, CD1C, CD1E, CGB7, CH25H, CHAD,
CHST13, CIMAP1D, CKMT1A, CLEC12A, CRABP1, DBX2, DDX3Y, DDX43, DEFB1, DES, DRD5, DRICH1, EGR2, ELOVL3, ERAP2, EYA1, F8A1, FAM151A, FAM177B, FASLG, FBN3, FMO2, GALNTL5, GPR37, GPR42,
HES5, HHIPL2, HLA-DRB4, HLA-DRB5, HPR, IDO1, ITGA8, ITGAD, ITLN1, IZUMO3, KCNA5, KDM4E, KLRC3, KLRC4, KRT16, LHCGR, LHFPL1, LRP1B, LTK, MALRD1, MAS1L, MB, MEIKIN, MKX, MOV10L1,
MS4A14, NAPSA, NBPF6, NCR3, OCA2, OR2A4, OR2A42, OR2I1, OSTN, OXCT2, PCDHA8, PKHD1L1, PLPP4, PMAIP1, PPP1R17, PTCHD3, PTHLH, RBAK-RBAKDN, RBM46, RGS1, RHCG, RIBC2, RPS4Y1, RXFP2, SCD,
SCEL, SGCA, SH2D7, SIGLEC12, SLAMF9, SLC27A2, SLITRK6, SPESP1, SRD5A2, SSX5, STAB2, TBATA, TBC1D26, TBC1D3K, TBC1D3L, TBL1Y, TIFAB, TNFSF18, TP53TG3D, TRDN, TUBAL3, TVP23C-CDRT4, UBD, UCP1, USP17L1,
USP9Y, UTY, VMO1, VWC2L, WNT10B, ZFP57, ZFY, ZSCAN10

Down-regulated or lower (171):
ACR, ACTL7B, ADCYAP1, ADGRG7, APLP1, AQP4, ARC, ARSI, ART1, ASB15, ATP2B3, BICDL2, BPIFB2, C4B_2, CACNA1B, CALN1, CBS, CCIN, CCK, CCL20, CD164L2, CD177, CDH16, CEMP1, CFAP45,
CHD5, CHGA, CHRM1, CLVS2, CPLX3, CPSF4L, CSN1S1, CTRB2, CYP26A1, CYP26B1, CYP2C19, DDN, DEFA1, DEFA1B, DEFA3, DNAJB8, DUSP4, EEF1A2, EPHX3, ESPNL, EXTL1, F7, F8A3, FAM209A, FIBCD1,
FOSL1, GABBR2, GALNT13, GFAP, GFRAL, GNAT1, GOLGA6A, GOLGA6D, GOLGA8T, GPR179, GPR19, GPR3, GPR78, GPRC5A, GPRC5D, GRIN1, GSTM1, HGFAC, HLA-DQA2, HLA-DRB3, HPCA, HPDL, HTR6, IL13, IL17C,
IRGC, IRX5, KCNJ9, KCNS1, KDF1, KIAA1549L, KLHDC8A, LGI3, LILRA3, LINGO2, LMOD2, MAGEB17, MMP3, MPO, MTFR2, MTUS2, MUC13, MUC6, MYBPHL, MYH4, NEFL, NEFM, NETO1, NLRP9, NR1D1,
NRCAM, NTSR2, OPN4, OR2A12, OR2F2, OR2H2, OR52N1, OR56B2, ORM2, PAH, PAX3, PGC, PLA2G3, PNLIPRP3, PPL, PRB2, PRB4, PRG2, PRKCG, PRR7, PTGFR, PTPRT, PWP2, RAP1GAP, RASL10B,
RETN, RFX2, RLBP1, RNASE3, RTP2, RTP5, SCGB1C2, SH2D5, SH3GL2, SIM1, SLC10A2, SLC24A5, SLC25A47, SLC28A1, SLC6A15, SLC8A2, SPATA25, SPDEF, SPDYE2B, SPHKAP, SPOCK1, SPP1, ST8SIA3, STMN2, SYT6,
TAGLN3, TAS1R1, TAS2R8, TAS2R9, TBC1D3C, TBC1D3D, TMEM151B, TMEM179, TMEM196, TNFRSF6B, TNFSF12-TNFSF13, TPBGL, TREH, TRIM6-TRIM34, TRIM74, TRPM5, UMODL1, URGCP-MRPS24, WFDC5, ZCCHC12, ZIC4

Gene set: GSE108971 Diabetic Hs SubcutaneousAdipose
Study: GSE108971
